# ATF3 SIRNA HDF HUMAN GSE81405 RNASEQ UP

Organism: Homo sapiens
Source: ChEA3 benchmark signatures
Content: genes that go up after a single transcription factor is knocked out, knocked down or overexpressed (GEO study)

Genes (290):
ACLY, ACTA2, ACTB, ACTG1, ACTN1, ACTN4, ACTR2, ACTR3, ADAM19, ADGRA2, AHNAK, AKIRIN1, AKR1B1, AKT1, AKT3, ALCAM, ALDH1B1, ALDOA, AMOTL2, ANKRD13A, ANKRD52, ANLN, ANXA6, ARF4, ARPC2,
ATP13A3, ATP1A1, ATP2A2, B4GALT1, BCAT1, CACNA2D1, CALD1, CALM1, CALM2, CALR, CAMK2D, CANX, CAP1, CAPN2, CAVIN1, CCDC80, CDC42, CDC50A, CDH11, CDK6, CEMIP2, CFL1, CHN1, CLDN11, CLIC1,
CLIC4, CNN2, CNN3, COL1A1, COL5A1, COL6A3, CRABP2, CRISPLD2, CSF1, CSRP1, CXCL1, DAB2, DDAH1, DDX21, DNAJB4, DOCK7, DR1, DSE, DSTN, EFR3A, EIF4A1, EIF4G2, EIF5A, ELK4, ELOVL5,
EMP1, ENAH, ENC1, EOGT, EPAS1, ERLN, FADS2, FARP1, FAT1, FLNA, FLNB, FLNC, FLRT2, FNDC3B, FOSL2, FSCN1, FST, G3BP2, GAPDH, GAS6, GBP1, GHITM, GLIPR1, GLS2, GNG12,
GOLIM4, GPR176, GRAMD2B, GREM1, GSN, HMCN1, HSP90B1, HSPA5, HSPA8, HSPB1, HSPG2, HYOU1, ICMT, IGFBP4, IGFBP5, IL6ST, IL7R, ILK, INHBA, IQGAP1, ITGA5, JCAD, KCTD20, KDELR2, KPNB1,
LASP1, LAYN, LDHA, LGALS1, LIMA1, LMCD1, LMNB2, LMO7, LOX, LOXL1, LPGAT1, LPP, LRRC59, MACF1, MAP1B, MAPK6, MAPRE1, MET, METAP1, MGAT4B, MICAL2, MLEC, MORF4L1, MSRB3, MT-CO1,
MT-CO2, MT-CO3, MT-ND5, MTPN, MTRNR2L1, MTRNR2L10, MTRNR2L11, MTRNR2L12, MTRNR2L8, MXRA7, MXRA8, MYH9, MYL12A, MYL6, MYL9, MYLK, MYO1E, MYO5A, MYOF, NAV1, NCKAP1, NCS1, NDST1, NEGR1, NEK7,
NIBAN2, NONO, NOTCH2, NPTN, NRSN1, OAZ1, OLFML3, OXTR, PALLD, PANK3, PARVA, PDGFRB, PDLIM5, PDLIM7, PEG10, PFN1, PICALM, PKM, PLCB4, PLCG2, PLEKHB2, PLLP, PLOD2, PLS3, PPIA,
PPIB, PPIF, PPME1, PRKAR2A, PRPS1, PRUNE2, PSMD2, PTBP3, PTK7, PTP4A2, PTPN14, PXDN, RAB18, RAD23B, RAN, RC3H2, RFLNB, RHOA, RHOC, RIMBP3C, RPS16, RPSA, RRBP1, SACS, SAR1A,
SDC2, SEC22C, SEC24A, SEMA7A, SEPTIN11, SERPINE1, SERPINH1, SETD7, SFT2D2, SGCD, SH3PXD2A, SHC1, SLC16A3, SLC1A5, SLC22A5, SLC39A14, SLC7A1, SMAD2, SMAD5, SMIM14, SMIM29, SMURF2, SPTAN1, SPTBN1, SRSF1,
SURF4, SYNPO2, TAGLN, TEAD1, TGFBR1, TGFBR2, THBS1, TIMP3, TLN1, TMED7, TMEM123, TMEM87B, TMSB10, TMSB4X, TNC, TNFRSF12A, TNPO1, TNS1, TPI1, TPM1, TPM2, TPM4, TRAM1, TRIO, TUBA1A,
TUBA1B, TUBA1C, TUBB2A, TUBB4B, TUBB6, TWSG1, UHMK1, VCAN, VCL, WDR1, XYLT1, YWHAE, YWHAZ, ZNF281, ZYX
